BRD-K77547509_3-cyclohexyl-6-{4-[3-(trifluoromethyl)phenyl]piperazin-1-yl}pyrimidine-2,4(1H,3H)-dione_A549_6.0_h_10.0_um
Homo sapiens, Harmonizome dataset LINCS L1000 CMAP Signatures of Differentially Expressed Genes for Small Molecules

Set type: small molecule perturbation
Association: gene-small molecule associations by differential expression of gene following small molecule perturbation
Measurement: gene expression by L1000 assay

Increased expression (108):
- G0S2 (G0/G1 switch 2)
- LCP1 (lymphocyte cytosolic protein 1)
- QPCT (glutaminyl-peptide cyclotransferase)
- ENPP1 (ectonucleotide pyrophosphatase/phosphodiesterase 1)
- SCD (stearoyl-CoA desaturase)
- HSPA1A (heat shock protein family A (Hsp70) member 1A)
- TACSTD2 (tumor associated calcium signal transducer 2)
- PLEKHF2 (pleckstrin homology and FYVE domain containing 2)
- ARG2 (arginase 2)
- MARCKSL1 (MARCKS like 1)
- SERPINF1 (serpin family F member 1)
- EGR2 (early growth response 2)
- PCDH7 (protocadherin 7)
- CD93 (CD93 molecule)
- ATF3 (activating transcription factor 3)
- NPTX2 (neuronal pentraxin 2)
- CDH1 (cadherin 1)
- SAMSN1 (SAM domain, SH3 domain and nuclear localization signals 1)
- SCGB2A1 (secretoglobin family 2A member 1)
- CPB1 (carboxypeptidase B1)
- STS (steroid sulfatase)
- DIDO1 (death inducer-obliterator 1)
- VTCN1 (V-set domain containing T cell activation inhibitor 1)
- 1060P11.3
- PAK1IP1 (PAK1 interacting protein 1)
- CHST15 (carbohydrate sulfotransferase 15)
- SPINT2 (serine peptidase inhibitor, Kunitz type 2)
- CCN3 (cellular communication network factor 3)
- HSPA13 (heat shock protein family A (Hsp70) member 13)
- FBLN1 (fibulin 1)
- KLHL7 (kelch like family member 7)
- SORT1 (sortilin 1)
- STK17B (serine/threonine kinase 17b)
- CRABP1 (cellular retinoic acid binding protein 1)
- ISOC1 (isochorismatase domain containing 1)
- ADA2 (adenosine deaminase 2)
- GPNMB (glycoprotein nmb)
- TSPAN13 (tetraspanin 13)
- LCN2 (lipocalin 2)
- ESR1 (estrogen receptor 1)
- RGCC (regulator of cell cycle)
- IGF2BP3 (insulin like growth factor 2 mRNA binding protein 3)
- GLUL (glutamate-ammonia ligase)
- CDKN2A (cyclin dependent kinase inhibitor 2A)
- FBXO11 (F-box protein 11)
- SERPINA1 (serpin family A member 1)
- EMP1 (epithelial membrane protein 1)
- TMEM47 (transmembrane protein 47)
- LUM (lumican)
- PPM1B (protein phosphatase, Mg2+/Mn2+ dependent 1B)
- MMP12 (matrix metallopeptidase 12)
- PELI1 (pellino E3 ubiquitin protein ligase 1)
- CPE (carboxypeptidase E)
- CTSH (cathepsin H)
- THBS2 (thrombospondin 2)
- MOAP1 (modulator of apoptosis 1)
- MMP9 (matrix metallopeptidase 9)
- PAPOLA (poly(A) polymerase alpha)
- LPAR6 (lysophosphatidic acid receptor 6)
- MXRA5 (matrix remodeling associated 5)
- TPSAB1 (tryptase alpha/beta 1)
- ORM1 (orosomucoid 1)
- RARRES1 (retinoic acid receptor responder 1)
- XIST (X inactive specific transcript)
- AKR1C3 (aldo-keto reductase family 1 member C3)
- IDI1 (isopentenyl-diphosphate delta isomerase 1)
- ITM2A (integral membrane protein 2A)
- DCN (decorin)
- GPX3 (glutathione peroxidase 3)
- GSTA1 (glutathione S-transferase alpha 1)
- RSRP1 (arginine and serine rich protein 1)
- CD99 (CD99 molecule (Xg blood group))
- CD52 (CD52 molecule)
- SYT1 (synaptotagmin 1)
- KRT5 (keratin 5)
- SPARCL1 (SPARC like 1)
- CXCL10 (C-X-C motif chemokine ligand 10)
- HSD17B6 (hydroxysteroid 17-beta dehydrogenase 6)
- CRIP1 (cysteine rich protein 1)
- A2M (alpha-2-macroglobulin)
- SCGB1D2 (secretoglobin family 1D member 2)
- ISYNA1 (inositol-3-phosphate synthase 1)
- CD48 (CD48 molecule)
- ID4 (inhibitor of DNA binding 4)
- PFN2 (profilin 2)
- NEFH (neurofilament heavy chain)
- TPD52L1 (TPD52 like 1)
- APLP2 (amyloid beta precursor like protein 2)
- CHI3L1 (chitinase 3 like 1)
- CAMK2N1 (calcium/calmodulin dependent protein kinase II inhibitor 1)
- OLFM1 (olfactomedin 1)
- CFB (complement factor B)
- SST (somatostatin)
- PPP1R13B (protein phosphatase 1 regulatory subunit 13B)
- EPCAM (epithelial cell adhesion molecule)
- ESRP1 (epithelial splicing regulatory protein 1)
- PCP4 (Purkinje cell protein 4)
- ZNF589 (zinc finger protein 589)
- CXCL9 (C-X-C motif chemokine ligand 9)
- KLF10 (KLF transcription factor 10)
- LAPTM5 (lysosomal protein transmembrane 5)
- KRT19 (keratin 19)
- CITED2 (Cbp/p300 interacting transactivator with ED-rich tail 2)
- CDC50B (cell division cycle 50 P4-ATPase accessory subunit B)
- HDAC9 (histone deacetylase 9)
- HNRNPD (heterogeneous nuclear ribonucleoprotein D)
- CCNG2 (cyclin G2)
- PECAM1 (platelet and endothelial cell adhesion molecule 1)

Decreased expression (54):
- JADE2 (jade family PHD finger 2)
- FOLR1 (folate receptor alpha)
- NMT1 (N-myristoyltransferase 1)
- SATB2 (SATB homeobox 2)
- EPN2 (epsin 2)
- OLIG2 (oligodendrocyte transcription factor 2)
- TRAK2 (trafficking kinesin protein 2)
- CSTF3 (cleavage stimulation factor subunit 3)
- GOLGA8B (golgin A8 family member B)
- BEX3 (brain expressed X-linked 3)
- GATM (glycine amidinotransferase)
- CHL1 (cell adhesion molecule L1 like)
- SERPINE2 (serpin family E member 2)
- PPARG (peroxisome proliferator activated receptor gamma)
- STC1 (stanniocalcin 1)
- PPP1R10 (protein phosphatase 1 regulatory subunit 10)
- MAGEA12 (MAGE family member A12)
- CDH2 (cadherin 2)
- LYST (lysosomal trafficking regulator)
- MAGEA3 (MAGE family member A3)
- CEMIP2 (cell migration inducing hyaluronidase 2)
- TFPI (tissue factor pathway inhibitor)
- EXOSC4 (exosome component 4)
- CFD (complement factor D)
- BRCA1 (BRCA1 DNA repair associated)
- APPBP2 (amyloid beta precursor protein binding protein 2)
- PF4 (platelet factor 4)
- NOTCH2NLA (notch 2 N-terminal like A)
- CA12 (carbonic anhydrase 12)
- PCBP4 (poly(rC) binding protein 4)
- KMT5B (lysine methyltransferase 5B)
- PRKCA (protein kinase C alpha)
- CX3CR1 (C-X3-C motif chemokine receptor 1)
- SPRR3 (small proline rich protein 3)
- NCAM1 (neural cell adhesion molecule 1)
- TRIP6 (thyroid hormone receptor interactor 6)
- PHLDA1 (pleckstrin homology like domain family A member 1)
- PURA (purine rich element binding protein A)
- TSPAN5 (tetraspanin 5)
- CREB1 (cAMP responsive element binding protein 1)
- GLI2 (GLI family zinc finger 2)
- CD70 (CD70 molecule)
- ATM (ATM serine/threonine kinase)
- MAGEA6 (MAGE family member A6)
- ANKRD36B (ankyrin repeat domain 36B)
- ASXL2 (ASXL transcriptional regulator 2)
- CAPRIN2 (caprin family member 2)
- AQP3 (aquaporin 3 (Gill blood group))
- TCN1 (transcobalamin 1)
- FCGBP (Fc gamma binding protein)
- UBE3C (ubiquitin protein ligase E3C)
- HBB (hemoglobin subunit beta)
- TSEN2 (tRNA splicing endonuclease subunit 2)
- GOLGA8A (golgin A8 family member A)
